# LJP006 HA1E 24H-AT-7519-0.37

Organism: Homo sapiens
Source: Enrichr library LINCS L1000 Chem Pert
Set type: genes differentially expressed after treatment with a drug or compound
Resource: https://clue.io/

Up-regulated or higher (86):
WAPL ANXA3 CCND2 TFPI2 MECOM HLF IFI27 MCTP1 TUBA4A ERBB3 CCDC6 HSPA6 SPRY2 CXCL14 KLK10 FOLR1 CHST15 A2M DNAJB1 PICALM RET BRD4 NELL2 LCP1 BCL6
NOLC1 PCDH9 LGALS8 HSPH1 PMP22 H2BC12 CHERP EMP1 DDX24 FASTKD5 MUC16 H2BC12L ELF1 HSPA1A ADO PLEKHB2 KLK8 SART3 PRRC2C GFOD1 EPN2 FOXO1 BCAM EFNB2 LAPTM5
JAG1 ITPR3 H2AC6 TACSTD2 STX3 ALOX5AP IL13RA2 KRT6B H1-2 INAVA SFN ARPP19 TYRP1 VDAC1 TM4SF1 SYNJ1 BAG3 STMN2 LGALS3BP BMP2 RAE1 OLFM1 EEF1A2 GAL APLP2
RERE ABCF3 SCG5 TFAP2A VWA5A RBM25 CCND3 CFI CDCP1 MYRF PTPRN2

Down-regulated or lower (112):
CDKN1C, EGLN3, TPM1, GAS1, RABAC1, DDIT4, ORMDL2, FKBP11, AURKB, CFLAR, THTPA, PCK2, RTL8C, RFX5, OLFML2B, SCD, MAGED1, SCGB1D2, ID2, TMSB15A, LRRC17, PSENEN, SEC22B, H1-0, LOX,
SFRP1, ID4, COL5A2, TCF4, ST3GAL5, CPA3, AMIGO2, PFN2, MAF, LGR4, FZD7, NUPR1, AMDHD2, TMEM14A, PYCR1, PNRC1, YIF1A, NDUFAF3, CAST, GSTP1, UXT, FADS1, BTG2, CREB3L1, BTG1,
DEPTOR, FADS2, POLD4, MARCKSL1, MAN1A1, CKAP4, KDELR3, SH3BGRL, TPGS2, XBP1, CCL2, NREP, ACOT13, RPA3, CD24, MRPL12, UCP2, VEGFA, SIK1, EIF5A, IMPA2, PPP1R3C, RIDA, C11orf71, CDK4,
DBI, GSTA1, SQLE, CDK14, VCAN, CDC25B, LXN, PAIP1, EDN1, TIA1, TMT1A, GSTA4, SH3YL1, EFHD1, H4C3, IDH2, UCHL1, USO1, TCTA, HDAC6, BPIFA1, ADAM10, IGFBP5, STMN1, COL1A1,
SNRNP25, PHGDH, FAP, MEIS1, SLC26A2, CTSH, MYLK, LSS, PLOD2, ADAM12, CALR, INSIG1
